Gene list: MCF7 KI8751 100NM 24H
Species: Homo sapiens
Database: Enrichr library Sciplex Drug Perturbation Signatures 2025
Set type: genes differentially expressed after treatment with a drug or compound
Resource: https://jaspar.elixir.no/

Up-regulated or higher (500):
CASK, IFI6, PURB, WBP2, HDLBP, PEBP1, TBC1D5, USP37, LRRC58, USP8, LRIF1, CNKSR3, FRMD5, CFDP1, PPP3CA, ACTL6A, ULK4, GAPDH, RPS3A, MKI67, RBM25, COX4I1, SGPL1, TACC1, CNOT4,
CAMK2D, TRIM44, RTN4, ANKRD50, ARHGAP24, HMCN1, CENPB, SAMD12, DCAF11, DNAH14, BRWD1, TMBIM6, PHACTR2, FAF2, CBL, PIP4K2A, MSI2, ARTN, ATOSA, ANKRD28, METTL2A, RILPL1, NRIP1, HSPD1, CHURC1,
GOLPH3L, FOXO3, HSP90AA1, ANXA2, MAN2A1, TBL1X, TULP4, GALNT11, DCAF5, SOX4, EVL, CAP1, IGSF1, SEC23IP, TRIM66, SERBP1, PROSER2, GNAQ, USP21, ZKSCAN1, HNRNPA0, DNAJC5, ZFC3H1, CCDC125, SEC24B,
SPECC1, CDC42, BAZ2B, SPTBN1, EIF4B, TRPC4AP, ATP5MC2, BABAM2, BUB3, LYAR, ZDHHC9, RBM15, PPP1R12A, CPA6, GNA14, SERPINE1, SGCG, INO80D, SYCP2, DNAJC22, MED15, KAZN, GNPDA1, CALCR, SHANK2,
KIF1B, RNF169, PDCD6, FCHSD2, DSPP, HADHA, MIA3, PRKCE, MYO5C, GATA3, DCBLD2, SEZ6L2, ZNF106, TMEM64, GNB1, RPL15, NRCAM, SLC7A2, H3-3B, BICRAL, MPP2, DNAJC11, RPS23, SCD, NSD3,
TAF3, RAP1GDS1, CUTA, MAVS, CREB1, CADM1, MYO9A, HNRNPU, R3HDM2, POLDIP3, TPR, RPL3, MAP3K21, MED13L, PRKAG2, SLC25A24, ATF7IP, HSP90B1, TRAPPC9, AREG, ARB2A, HLA-A, PABPC1, ANGEL1, RPS27,
SDK1, ABL2, S100A13, TPX2, TFF1, ATXN7L1, METTL6, RAD23B, HIVEP3, ANKS1A, EIF4H, TAF8, LMBR1, AVL9, CNNM2, IBTK, TEAD3, RPS14, DAAM1, BCKDHB, CBX5, NOL8, DDX46, ATF7IP2, SPRED2,
DNAJC7, SCAF8, SHTN1, UBE2H, VAV3, NFATC2IP, WNK1, ACIN1, RAD51B, DCAKD, ITPR2, HS6ST3, NCOA2, SRP14, UXS1, ZNF518A, MACF1, HIP1, PMEPA1, TET3, ZFR, ERLIN2, HELLS, PTPRF, EIF2AK1,
MMP12, PLXDC2, NFE2L1, KIF13A, SLC4A7, TIAM2, KIF16B, BLTP1, RERE, DDX54, NECAB1, PIGX, NOP53, METAP2, RPL11, MED13, FXR1, R3HCC1L, IQGAP1, LRP8, ATAD2B, AGPAT3, RSL24D1, SQLE, PREX1,
NEO1, STAG2, RPL19, ELP4, MRPS21, CSNK2A2, ZNF33A, GTF3C4, DDAH1, ZNF217, LIMS1, RAPGEF1, MORF4L1, YY1, NT5C2, IVD, KMT2E, LDHA, TLE3, DNMT1, KLHL12, RC3H1, TXNIP, ATP9A, MRPS18B,
XRN1, ZNF800, TTL, TBC1D9, PRPF38B, ESF1, RBM3, SRPK2, ANKRD11, SRSF11, CHD4, FRYL, TMEM245, TENM3, WWC2, NFE2L2, KAT6B, PRKAR1A, UBXN4, HDGF, CAPN8, CCT5, CUEDC1, SNX8, RPS8,
IGF1R, SPPL3, BCAS1, KPNA6, MRPL13, RBM6, USP14, MCC, LDAH, MALRD1, DOCK9, ZSWIM6, COL12A1, EIF2S2, MFGE8, ZNF75D, GFRA1, ADGRL1, ERC2, REST, VOPP1, PPHLN1, NSD1, AHNAK, SERPINA2,
VAMP2, IRS1, PDPR, TMEM260, SET, OSBP2, FOXA1, PRRC2C, BRD3, XIAP, ABCA12, FOXP1, CACNA1C, PPT1, KTN1, GNPTAB, JARID2, FGF13, NHS, KHSRP, CSDE1, ADAMTS19, STC2, AFTPH, CDV3,
VEZF1, ADAM17, NCKAP5, CXXC5, SFTPA2, SUMO2, RALGPS1, BMP7, SPTSSB, SFT2D2, RORA, DSCAM, CLSTN1, ATG10, ITGB4, TNRC18, INPP4B, PHKG2, EEA1, HNRNPUL1, PKN2, PRR14L, SUMF1, RPS10, BPTF,
RPL12, TMEM164, CELF1, YWHAB, SMAD3, CLU, ZMYND8, CAMSAP1, CEP350, HP1BP3, STRBP, PCSK6, H3C4, RPL10A, STMN1, CDPF1, IPO7, ASAP2, PXDN, WWC3, SCAPER, S100A10, AZIN1, LGALS3, ACTN1,
MACC1, PFKFB3, ERCC6, GREB1, NUCKS1, ZNF277, ATRX, CDK19, AGO2, LARGE1, PLIN3, JMJD1C, DDX24, RPS6, TIMELESS, ROCK2, GOLGA4, ATP6V1G1, NMD3, TUBB, EP300, TANC2, SF3B2, HTATSF1, RPS2,
SCAMP2, MTHFR, RABGAP1L, NEBL, ASXL2, DDB1, SRGAP1, TRIM33, SRGAP2, FOXN3, RXRA, CNOT1, TLK1, KDELR1, NCOR2, CCDC6, SSBP3, LAMP2, GOLGB1, PHC3, GNGT1, SERF2, OGA, TCEAL4, SDC4,
OS9, MBNL1, PTMA, HOMER1, TRIM56, MTSS1, SLC38A1, VPS35, RNF150, AGR2, NIN, UBN2, NR2F2, HLTF, PBX1, IGFBP5, MECOM, RAB11FIP1, EPRS1, KIF2A, CEMIP2, AHCYL2, ASXL1, NUFIP2, HEATR6,
CCND1, PDIA3, ENTREP1, PDZRN3, MYO5A, NONO, ATRNL1, AKAP9, PTPRG, MYC, ACTN4, RBFOX2, CCDC148, ZNF652, MAST4, SMIM7, DPH6, UGCG, DOCK4, TGOLN2, KIAA1958, RFX1, FHIP1A, SFXN2, PIK3R1,
PTK2, TMEM150C, FMN1, DCTPP1, ARL15, KMT2C, DCDC2, CRADD, PTPRK, CARM1, ADGRV1, APPBP2, YEATS2, SLC24A3, UBE2E2, SLC27A3, SMC3, SYTL2, NUAK1, NSMCE2, GFOD2, ANP32A, ESR1, FHIT, MMUT

Down-regulated or lower (497):
ABCC5, ABHD12, ABI2, ACAP2, ADARB1, ADCY9, ADD1, ADIPOR2, ADISSP, AGFG1, AGO3, AGTPBP1, AKAP13, AKAP8L, AKIRIN1, ANP32B, AOPEP, AP2M1, APBB2, APRT, ARFIP1, ARHGAP17, ARHGEF10L, ARHGEF28, ARID4A,
ARID4B, ARPC2, ATAD2, ATG14, ATG7, ATP2A2, ATP6V0E1, ATP8B1, B4GALT1, BASP1, BCAR3, BCAS3, BICD1, BIRC6, BLTP3A, BMPR2, BRIP1, BSG, BTBD7, BZW2, C1QTNF6, CAMK2G, CAMSAP2, CAPN7, CBFB,
CBR4, CC2D1A, CCDC57, CD24, CD63, CD81, CD9, CDC42BPA, CELSR1, CELSR2, CENPK, CENPP, CERCAM, CERS4, CGGBP1, CHCHD3, CHD1, CHD1L, CHFR, CHRNA5, CHST15, CKAP5, CLASP1, CLASP2, CLIC4,
CLPTM1, CLTC, CMC2, COX6C, COX8A, CPEB2, CS, CST3, CTNNA3, CTSB, CTSD, CUX1, CYB561, CYBA, DAGLB, DBF4, DDHD1, DHCR24, DHTKD1, DLG1, DNA2, DNAJB6, DNAJC1, DNAJC8, DNASE1L1,
DOCK6, DSTN, DTD1, DTNA, DYM, E2F3, ECI1, EEF1B2, EEF2K, EEIG1, EFTUD2, EIF2AK2, EIF2AK4, ELAPOR1, ELOVL7, EMC10, EMC3, ENO1, EPN1, EPN2, EPS15L1, ERBB4, ERC1, ESCO1, ESRP1,
EXOC5, EXOC6B, EZR, FAM120C, FAM168A, FAM174B, FANCD2, FANCM, FAU, FBXW7, FLNA, FLNB, FMR1, FNDC3B, FOSL2, FXYD3, FZR1, GABPB1, GALNT2, GFPT1, GINS1, GIPC1, GLB1, GPATCH2, GPATCH8,
GPBP1L1, GPC6, GPHN, GPR107, GPRC5A, GRHL2, GSE1, GSPT1, GTF3C2, HAT1, HECW2, HMGA1, HNRNPC, HNRNPF, HNRNPLL, HOMER2, HSDL2, IGFBP4, ILRUN, INO80, INTS8, ISG20L2, ITGA3, ITPK1, ITPKC,
JPT2, JTB, JUP, KANK2, KANSL1, KARS1, KCNJ3, KDM2A, KDM7A, KIAA0232, KIF5B, KLHDC10, KNL1, KRT8, LARP4B, LCLAT1, LDLR, LDLRAD4, LGALS12, LITAF, LLGL2, LMAN2, LMNA, LMNB1, LMX1B,
LNX1, LOC112694756, LONP2, LPCAT1, LPP, LRBA, LRIG1, LRP10, LRP1B, LURAP1L, LY6E, MACROD2, MAP3K2, MAP3K3, MAP3K7, MAP7, MAPKAPK2, MARCHF5, MARCHF6, MARCKSL1, MARK4, MBD5, MBTD1, MBTPS1, MCCC2,
MCM3AP, MCU, MESD, METRN, MGAT5, MIB1, MICU1, MIPEP, MKLN1, MND1, MPZ, MTCL2, MTDH, MTHFD1L, MXD1, MYADM, MYBL1, MYL6, MYO16, MYO1D, MYOF, NAALADL2, NAV1, NBEAL1, NCAM2,
NCAPD2, NCOA1, NCOA3, NCOA6, NCOR1, NDFIP1, NDUFB9, NDUFC2, NEDD9, NFAT5, NHERF1, NHSL1, NPAS3, NR6A1, NRG3, NT5C3A, NUMB, NUP54, NVL, OGT, OSBPL8, PACS1, PAFAH1B1, PALLD, PARN,
PARPBP, PAWR, PBX3, PCED1B, PDE6D, PDE8A, PDS5A, PDS5B, PDSS2, PFN1, PHB2, PHIP, PHPT1, PI4KA, PICALM, PIKFYVE, PKM, PLCB1, PLEC, PLOD2, PLXNA3, POLR2A, POLR3C, PPCDC, PPDPF,
PPFIBP1, PPIB, PPM1D, PPM1G, PPM1L, PPP1R2, PPP2R5E, PPP6R3, PRDM2, PRKCA, PRKCSH, PRKDC, PRMT5, PRPF3, PRPF8, PRSS23, PSEN1, PSMC6, PTGES2, PTGES3, PTMS, PTPRJ, PTRH2, PUM2, PYGB,
RAB7A, RABEP1, RACK1, RALY, RANGAP1, RAP1B, RASAL2, RASSF8, RBM23, RBM39, RC3H2, RCOR1, RDH11, REEP5, RHEB, RHOBTB3, RHPN2, RMND1, RNASE3, RNASEH1, RNF115, RNF130, RNF168, RNFT1, ROBO1,
RPAP2, RPL13A, RPL18, RPL27, RPL30, RPL41, RPL6, RPL7A, RPL9, RPLP1, RPN2, RPRD2, RPS18, RPS19, RPS21, RPS25, RPS3, RPS6KA5, RPS6KB1, RPS9, RRP12, RRP36, RTN3, RTN4RL1, RYK,
SAP130, SAP30BP, SCAF11, SEC11A, SEPTIN9, SERGEF, SERINC5, SERPINA3, SF3B3, SIPA1L1, SKA2, SLC1A5, SLC25A12, SLC35E1, SLC39A6, SLC44A2, SLC6A4, SLC9A2, SLMAP, SLTM, SLX4IP, SMARCA2, SMG6, SMURF1, SND1,
SNX25, SNX6, SOS2, SPAG9, SPG7, SPINT2, SPOP, SREBF1, SRMS, SRPK1, SRSF4, SSR3, SSR4, STAM2, STARD10, STARD13, STAT1, STK24, STK38, STK38L, STRN3, STX8, SUN1, SUPT6H, SVIL,
TBC1D14, TCP1, TEAD1, TEX14, TGFB2, THRB, THSD4, TMED10, TMEM192, TMEM41A, TMPO, TMX4, TNFRSF10B, TNKS2, TOM1L2, TP53, TPD52, TPD52L1, TPM3, TPM4, TRA2A, TRAPPC8, TRIM37, TRIQK, TRRAP,
TSC2, TSPAN13, TTC19, TUBB4B, TUBD1, UBA2, UBA52, UBE2D2, UBE2D3, UBE2J2, UBE2R2, UBR5, UCP2, UGDH, UNK, USO1, USP22, USP32, UTP4, UVRAG, VAPB, VAV2, VCL, VEZT, VIRMA,
VMP1, VPS29, VPS41, WDPCP, WEE1, WWOX, WWP1, WWTR1, XBP1, XPO4, XXYLT1, YWHAE, ZBTB2, ZBTB35, ZDHHC7, ZFAND3, ZHX3, ZMYM5, ZNF148, ZNF394, ZNRF1, ZZEF1
